Organism: Homo sapiens
Source: Enrichr library HDSigDB Human 2021
Set type: gene signatures collected for Huntington's disease research
Resource: https://www.hdinhd.org/

Genes (22):
- PRKAR2A (protein kinase cAMP-dependent type II regulatory subunit alpha)
- CTBP2 (C-terminal binding protein 2)
- PPA1 (inorganic pyrophosphatase 1)
- FYRD1 (FYRN and FYRC domains INO80 complex interactor 1)
- FBN1 (fibrillin 1)
- SET (SET nuclear proto-oncogene)
- ARL6IP1 (ARL6 interacting reticulophagy regulator 1)
- ERLEC1 (endoplasmic reticulum lectin 1)
- RPS14 (ribosomal protein S14)
- DDX39A (DExD-box helicase 39A)
- RSL1D1 (ribosomal L1 domain containing 1)
- PIN1 (peptidylprolyl cis/trans isomerase, NIMA-interacting 1)
- LGALS8 (galectin 8)
- FBLN5 (fibulin 5)
- FKBP4 (FKBP prolyl isomerase 4)
- SMC2 (structural maintenance of chromosomes 2)
- COL5A1 (collagen type V alpha 1 chain)
- SFPQ (splicing factor proline and glutamine rich)
- SETSIP (SET like protein)
- RAB5IF (RAB5 interacting factor)
- VPS26B (VPS26 retromer complex component B)
- SRSF3 (serine and arginine rich splicing factor 3)

Gene list: Genes Down-Regulated In Expression In Mbnl1/2 KO MEFs Treated With Mbnl3 siRNA Vs Untreated WT MEFs GSE60487
Study: GSE60487
